# LJP009 MCF7 24H-ON-01910-3.33

Organism: Homo sapiens
Source: Enrichr library LINCS L1000 Chem Pert
Set type: genes differentially expressed after treatment with a drug or compound
Resource: https://clue.io/

Up-regulated or higher (106):
- ABAT (4-aminobutyrate aminotransferase)
- ACSL1 (acyl-CoA synthetase long chain family member 1)
- ACTN1 (actinin alpha 1)
- AKAP8L (A-kinase anchoring protein 8 like)
- AKT1 (AKT serine/threonine kinase 1)
- AMIGO2 (adhesion molecule with Ig like domain 2)
- APOD (apolipoprotein D)
- ARL4A (ARF like GTPase 4A)
- AURKA (aurora kinase A)
- BAG2 (BAG cochaperone 2)
- BEX1 (brain expressed X-linked 1)
- CALM1 (calmodulin 1)
- CAPN2 (calpain 2)
- CCL5 (C-C motif chemokine ligand 5)
- CCN1 (cellular communication network factor 1)
- CCN2 (cellular communication network factor 2)
- CD163 (CD163 molecule)
- CD8A (CD8 subunit alpha)
- CHST15 (carbohydrate sulfotransferase 15)
- CLIC3 (CLIC family member 3)
- CLTB (clathrin light chain B)
- CNN1 (calponin 1)
- COCH (cochlin)
- CRISPLD2 (cysteine rich secretory protein LCCL domain containing 2)
- CTSC (cathepsin C)
- CYP3A5 (cytochrome P450 family 3 subfamily A member 5)
- DAXX (death domain associated protein)
- DEFA4 (defensin alpha 4)
- DKK1 (dickkopf Wnt signaling pathway inhibitor 1)
- EMP3 (epithelial membrane protein 3 (MAM blood group))
- ENPP1 (ectonucleotide pyrophosphatase/phosphodiesterase 1)
- F13A1 (coagulation factor XIII A chain)
- FHL1 (four and a half LIM domains 1)
- FILIP1L (filamin A interacting protein 1 like)
- FOSL1 (FOS like 1, AP-1 transcription factor subunit)
- GAL (galanin and GMAP prepropeptide)
- GBP2 (guanylate binding protein 2)
- GLIPR1 (GLI pathogenesis related 1)
- GNA11 (G protein subunit alpha 11)
- GPR171 (G protein-coupled receptor 171)
- GZMB (granzyme B)
- H2BC8 (H2B clustered histone 8)
- HMGCS1 (3-hydroxy-3-methylglutaryl-CoA synthase 1)
- HOMER1 (homer scaffold protein 1)
- IFI30 (IFI30 lysosomal thiol reductase)
- IGFBP1 (insulin like growth factor binding protein 1)
- IGHM (immunoglobulin heavy constant mu)
- INPP4B (inositol polyphosphate-4-phosphatase type II B)
- JMJD6 (jumonji domain containing 6, arginine demethylase and lysine hydroxylase)
- KCNH2 (potassium voltage-gated channel subfamily H member 2)
- KIF20A (kinesin family member 20A)
- KLRK1 (killer cell lectin like receptor K1)
- LDLR (low density lipoprotein receptor)
- LGALS4 (galectin 4)
- LMO3 (LIM domain only 3)
- LPIN1 (lipin 1)
- MAP1B (microtubule associated protein 1B)
- MAP3K5 (mitogen-activated protein kinase kinase kinase 5)
- MBNL2 (muscleblind like splicing regulator 2)
- MIR22HG (MIR22 host gene)
- MTA1 (metastasis associated 1)
- MTSS1 (MTSS I-BAR domain containing 1)
- MYH11 (myosin heavy chain 11)
- NACC2 (NACC family member 2)
- NADK (NAD kinase)
- NMU (neuromedin U)
- NT5E (5'-nucleotidase ecto)
- ODC1 (ornithine decarboxylase 1)
- PAWR (pro-apoptotic WT1 regulator)
- PDLIM5 (PDZ and LIM domain 5)
- PHF11 (PHD finger protein 11)
- PHLDA2 (pleckstrin homology like domain family A member 2)
- PLA2G2A (phospholipase A2 group IIA)
- PLBD1 (phospholipase B domain containing 1)
- PODXL (podocalyxin like)
- PRKAR2B (protein kinase cAMP-dependent type II regulatory subunit beta)
- PRKCA (protein kinase C alpha)
- PRKCB (protein kinase C beta)
- PRR7 (proline rich 7, synaptic)
- PTGER4 (prostaglandin E receptor 4)
- PTX3 (pentraxin 3)
- QRSL1 (glutaminyl-tRNA amidotransferase subunit QRSL1)
- RARRES1 (retinoic acid receptor responder 1)
- RNF11 (ring finger protein 11)
- RUFY1 (RUN and FYVE domain containing 1)
- S100A12 (S100 calcium binding protein A12)
- SDC3 (syndecan 3)
- SEC62 (SEC62 preprotein translocation factor)
- SERPINE2 (serpin family E member 2)
- SFN (stratifin)
- SLA (Src like adaptor)
- SMARCA4 (SWI/SNF related BAF chromatin remodeling complex subunit ATPase 4)
- SOX9 (SRY-box transcription factor 9)
- SQSTM1 (sequestosome 1)
- TATDN2 (TatD DNase domain containing 2)
- TCL1A (TCL1 family AKT coactivator A)
- TFPI (tissue factor pathway inhibitor)
- TMEM158 (transmembrane protein 158)
- TNFRSF12A (TNF receptor superfamily member 12A)
- TNFRSF1B (TNF receptor superfamily member 1B)
- TOX3 (TOX high mobility group box family member 3)
- TPM1 (tropomyosin 1)
- TRAC (T cell receptor alpha constant)
- TSPAN8 (tetraspanin 8)
- VCL (vinculin)
- VDAC1 (voltage dependent anion channel 1)

Down-regulated or lower (112):
IGL, MMP14, HOXC10, ESR1, NRIP1, UCP2, MDFIC, ZWINT, XBP1, SYNGR2, KCNJ2, AHR, TFPI2, TMEM176B, PACSIN3, ADIRF, GPNMB, SLC2A3, MUC16, TMED10, MTHFD2, ENPP2, AKR1C3, RNF38, NREP,
SIX1, FRZB, PEG10, CASP1, IL1R1, PPP1R3C, GINS1, ALDH3A1, OLFML2A, APH1A, FANCG, CCNF, ISOC1, RETREG1, SST, PRKCI, UBE2C, CDCA4, MBP, GNPDA1, KCNJ15, PXMP2, CYB5A, ZSCAN18, DEPTOR,
UBE2A, CGRRF1, FIS1, LPAR6, GUCY1A1, ARMCX2, RNASE4, MAPT, DNAJB9, WFDC2, HOXD1, GLS, TACSTD2, TIMP3, TFF3, EAPP, DTL, HSPA2, TSPAN6, CTSK, H2AX, DDX17, SLC5A3, IFIT1, TOPBP1,
GATM, PCBP2, MELK, NR4A2, NET1, MXRA5, GNE, FABP5, MARCKSL1, EMX2, CFB, PDGFD, TFAP2A, RPL37A, CPNE3, TOP2A, IFI44L, AQP3, NAT1, C3, CDK1, SLC75A1, COL5A2, FBN2, DEPP1,
MID1, KLK8, G3BP1, CTNND1, EMP1, DNAJB1, SELENOP, SMAD1, IGF1R, HILPDA, TNS3, TMEM176A
